Organism: Homo sapiens
Source: Enrichr library LINCS L1000 Chem Pert
Set type: genes differentially expressed after treatment with a drug or compound
Resource: https://clue.io/

Up-regulated or higher (116):
- LMO4 (LIM domain only 4)
- CRBN (cereblon)
- BAZ2A (bromodomain adjacent to zinc finger domain 2A)
- GYG2 (glycogenin 2)
- CD4 (CD4 molecule)
- HESX1 (HESX homeobox 1)
- MTCL1 (microtubule crosslinking factor 1)
- MKKS (MKKS centrosomal shuttling protein)
- TNFRSF11B (TNF receptor superfamily member 11b)
- CBLL1 (Cbl proto-oncogene like 1)
- NCR3 (natural cytotoxicity triggering receptor 3)
- IL6ST (interleukin 6 cytokine family signal transducer)
- SLC25A4 (solute carrier family 25 member 4)
- XRCC4 (X-ray repair cross complementing 4)
- DHX9 (DExH-box helicase 9)
- HECA (HECA ribonucleoprotein granule regulator)
- IER3 (immediate early response 3)
- NFIB (nuclear factor I B)
- ECD (ecdysoneless cell cycle regulator)
- KERA (keratocan)
- CRB1 (crumbs cell polarity complex component 1)
- PATJ (PATJ crumbs cell polarity complex component)
- ARHGAP22 (Rho GTPase activating protein 22)
- AKAP13 (A-kinase anchoring protein 13)
- RBM42 (RNA binding motif protein 42)
- AAGAB (alpha and gamma adaptin binding protein)
- CA4 (carbonic anhydrase 4)
- ATG5 (autophagy related 5)
- KCNK5 (potassium two pore domain channel subfamily K member 5)
- APOF (apolipoprotein F)
- ACTB (actin beta)
- FBXO11 (F-box protein 11)
- CLCNKB (chloride voltage-gated channel Kb)
- RIPOR1 (RHO family interacting cell polarization regulator 1)
- CPOX (coproporphyrinogen oxidase)
- ATN1 (atrophin 1)
- MACF1 (microtubule actin crosslinking factor 1)
- RRP8 (ribosomal RNA processing 8)
- NR0B2 (nuclear receptor subfamily 0 group B member 2)
- CAST (calpastatin)
- EPAS1 (endothelial PAS domain protein 1)
- DDX3X (DEAD-box helicase 3 X-linked)
- DUSP7 (dual specificity phosphatase 7)
- CIAPIN1 (cytokine induced apoptosis inhibitor 1)
- PTK2B (protein tyrosine kinase 2 beta)
- ARHGAP19 (Rho GTPase activating protein 19)
- MEIS3P1 (Meis homeobox 3 pseudogene 1)
- DTNA (dystrobrevin alpha)
- ATG12 (autophagy related 12)
- INF2 (inverted formin 2)
- CASP6 (caspase 6)
- FLNA (filamin A)
- VIPAS39 (VPS33B interacting protein, apical-basolateral polarity regulator, spe-39 homolog)
- ASPN (asporin)
- MAP3K7 (mitogen-activated protein kinase kinase kinase 7)
- MTMR7 (myotubularin related protein 7)
- CAPRIN1 (cell cycle associated protein 1)
- ZRSR2 (zinc finger CCCH-type, RNA binding motif and serine/arginine rich 2)
- MAP2K2 (mitogen-activated protein kinase kinase 2)
- PIGF (phosphatidylinositol glycan anchor biosynthesis class F)
- ARHGEF17 (Rho guanine nucleotide exchange factor 17)
- ARHGAP12 (Rho GTPase activating protein 12)
- EIF3G (eukaryotic translation initiation factor 3 subunit G)
- TBC1D1 (TBC1 domain family member 1)
- RTN3 (reticulon 3)
- CCR1 (C-C motif chemokine receptor 1)
- COMMD8 (COMM domain containing 8)
- NFATC3 (nuclear factor of activated T cells 3)
- ALDH6A1 (aldehyde dehydrogenase 6 family member A1)
- PDCD1LG2 (programmed cell death 1 ligand 2)
- CASKIN2 (CASK interacting protein 2)
- EPHX2 (epoxide hydrolase 2)
- CCL2 (C-C motif chemokine ligand 2)
- ALG12 (ALG12 alpha-1,6-mannosyltransferase)
- APBB2 (amyloid beta precursor protein binding family B member 2)
- DDX19A (DEAD-box helicase 19A)
- PPP2R5D (protein phosphatase 2 regulatory subunit B'delta)
- CST8 (cystatin 8)
- DPYSL4 (dihydropyrimidinase like 4)
- ING1 (inhibitor of growth family member 1)
- ULK2 (unc-51 like autophagy activating kinase 2)
- NBR1 (NBR1 autophagy cargo receptor)
- ZPBP (zona pellucida binding protein)
- ITGA10 (integrin subunit alpha 10)
- NPRL3 (NPR3 like, GATOR1 complex subunit)
- HEMK1 (HemK methyltransferase 1, mitochondrial release factors N(5)-glutamine)
- WASHC3 (WASH complex subunit 3)
- CPNE6 (copine 6)
- LPAL2 (lipoprotein(a) like 2 (pseudogene))
- IL17RB (interleukin 17 receptor B)
- MOG (myelin oligodendrocyte glycoprotein)
- P2RY13 (purinergic receptor P2Y13)
- DPT (dermatopontin)
- BLOC1S1 (biogenesis of lysosomal organelles complex 1 subunit 1)
- TAX1BP1 (Tax1 binding protein 1)
- GABRA6 (gamma-aminobutyric acid type A receptor subunit alpha6)
- EFCAB11 (EF-hand calcium binding domain 11)
- BTBD7 (BTB domain containing 7)
- AURKA (aurora kinase A)
- BHLHE40 (basic helix-loop-helix family member e40)
- FERMT2 (FERM domain containing kindlin 2)
- THRA (thyroid hormone receptor alpha)
- OAT (ornithine aminotransferase)
- NUDT9 (nudix hydrolase 9)
- CCKBR (cholecystokinin B receptor)
- C2CD5 (C2 calcium dependent domain containing 5)
- H1-10 (H1.10 linker histone)
- ASMT (acetylserotonin O-methyltransferase)
- GTPBP8 (GTP binding protein 8)
- ITGB2 (integrin subunit beta 2)
- BCL6 (BCL6 transcription repressor)
- NR0B1 (nuclear receptor subfamily 0 group B member 1)
- IDUA (alpha-L-iduronidase)
- FBXO9 (F-box protein 9)
- ACAA2 (acetyl-CoA acyltransferase 2)
- HAVCR1 (hepatitis A virus cellular receptor 1)

Down-regulated or lower (113):
WASF3, CGRRF1, PLEKHJ1, CASP1, PLEKHH3, COL18A1, CNIH1, CD86, ABCE1, CES3, FRAT1, ACTB, CDK2, EFCAB14, ATP2B2, FRAT2, H2AC8, GMIP, GGA2, ARAP3, ITGB5, ATP6V0A1, CDKL5, DUSP3, CD84,
ADAMTS7, CLDN9, CDC16, BTN3A1, TMEM259, CNTLN, CYLD, DEGS1, SMC4, LSR, PLSCR4, IGFBP1, PIP4K2B, LYRM1, CYP2D6, TIMM17B, GPX7, STAT5B, ALOX12B, ARHGAP28, CENPA, EGFR, BZW1, ADSS2, RPN1,
CCND3, OXCT1, FERMT2, ANXA11, IKBKE, ZC2HC1C, GM2A, FGFR2, C6orf62, FKBP4, LAGE3, HNRNPL, ADAM8, BACH1, CIAO3, DAXX, FUBP1, CA12, ADGRB3, ELMO1, P4HA2, MSH6, TFDP1, CREBL2, ESRP2,
CD47, COL4A6, PDE4A, TOR1A, ESS2, IGFBP2, CTNNA1, ANKRD36BP2, GFI1B, ATP9A, CYSLTR2, CPNE6, DBN1, ASB1, CALU, EGFL6, ADAM5, EED, CXXC1, BAD, ACOT13, GRK3, TGFBR2, PSME2, FCAR,
COL5A1, DNAJC9, MYL9, HROB, SATB1, ILK, FAM215A, ATP5MJ, GDI2, TRAM2, GUCY1A2, KLHL21, ALOX12

Set: CPC002 VCAP 24H-api-2-10.0
